Anethole trithione_SW 900
Homo sapiens, Harmonizome dataset Tahoe Therapeutics Tahoe 100M Perturbation Atlas

Anethole trithione perturbation in SW 900 cell line (Tahoe Therapeutics)

Set type: drug perturbation
Association: gene-drug perturbation associations by differential expression of gene following drug perturbation
Measurement: gene expression by RNA-seq

Increased expression (100):
EXT1 NRG1 ASPH ZSWIM6 CRIM1 MYH9 RASAL2 TRIO ATP2B1 HIVEP2 GALNT2 TBC1D8 GLIS3 AKAP12 PLEC ABL2 KCNQ5 PDLIM5 LOXL2 FNDC3A CD55 FLNA CDH11 HNRNPA2B1 EPS8
SMAD3 KCNMA1 RNF213 HMGA2 CTBP2 PITPNC1 AHNAK TFPI SHB RAB10 NR3C1 DST INTS6 SLC35F3 PRKCA VCL AGAP1 SAMD4A AEBP2 SPTBN1 LTBP1 APBB2 HIPK2 PALLD AHNAK2
FNDC3B NPAS2 UBC PARD3 TANC2 HSPA5 SEPTIN9 DOCK5 DCBLD2 SIPA1L1 DDX5 HNRNPU JMJD1C TOP1 PPP6R3 SPTAN1 NHS UBASH3B CANX CAMSAP2 CUL3 GRB10 OGA MLPH PLEKHA5
SVIL SDC2 CORO1C NTN4 PTK2 MKLN1 PDIA4 AGO2 MAP4K4 TUFT1 ANKRD17 MACF1 PARP14 RAB31 DHX15 CLIP2 QSOX1 ACTN4 NPM1 SPSB1 EFNA5 CNKSR3 PDE4D ELL2 MYO10

Decreased expression (100):
GAPDH, FN1, PTGS2, FTH1, MT2A, CYP1B1, FTL, NAMPT, PHLDA1, ITGA1, NDRG1, RPS6, RPLP1, RPL35A, RBPJ, B2M, CENPF, VIM, RPS8, RPS19, PTMA, PLIN2, HMGA1, PELO, MRPS6,
GBE1, CDCP1, CXCL8, HSP90AA1, RPS27, CD109, ZMYND8, RPS29, NFKBIZ, SLC2A3, ACBD3, IGFBP3, PDIA3, ENO2, ERO1A, FOSL1, RPS20, SCD, POTEF, RPL37A, LOC102724023, EIF1, RPS23, RPLP2, CDC27,
P4HB, TXNRD1, LGALS1, TTC3, P4HA1, GCC2, RAI14, RPS25, VDAC1, HSP90B1, PKM, RPS14, RPL34, HLA-B, RPS11, BTG1, DCAF7, TPM4, LRP5, RPL9, ACTR2, RTN4, S100A6, TMEM165, KPNB1,
SQSTM1, RPL37, MIS18BP1, IER3, RPL23, RNF24, KDM5B, RPL8, NACA, SFXN1, WTAP, RPS15, RPL36, RPL26, TOP2A, TAX1BP1, PIM3, HILPDA, GOLGA4, TIMP1, RPS16, RPL28, RPL27, AKAP9, RPLP0
